# MCF7 RUXOLITINIB 10UM 24H

Organism: Homo sapiens
Source: Enrichr library Sciplex Drug Perturbation Signatures 2025
Set type: genes differentially expressed after treatment with a drug or compound
Resource: https://jaspar.elixir.no/

Up-regulated or higher (500):
AARS1, ABCC3, ACSS2, ACTG1, ACTN1, ACTN4, ADRM1, AGAP1, AGPAT3, AGTPBP1, ANK3, ANP32A, AP1M2, APOD, AQP3, AREG, ARL15, ARL6IP5, ARPC1B, ASAH1, ATP11B, ATP11C, ATP6V0D1, ATP8B1, ATXN7L3B,
BABAM2, BASP1, BAZ2B, BBX, BCAS4, BMP7, BRD2, BRI3BP, BSG, BTN3A3, BUD23, CALM1, CALU, CAMK2D, CAMKK2, CAMSAP2, CAND1, CAP1, CAPN2, CAPNS1, CAPZB, CASK, CBFA2T3, CBL, CCDC47,
CCDC91, CCND1, CCNI, CCNYL1, CD2AP, CDYL, CELSR2, CENPB, CENPO, CFAP161, CHCHD2, CHD8, CHPF, CLDN4, CLDN7, CLIP1, CLTA, CLTC, CLU, CMIP, CNNM4, CNPY3, COBL, CORO1B, COX4I1,
COX5B, COX6C, COX7C, COX8A, CRABP2, CSDE1, CST3, CTSH, CUEDC1, CUTA, CYB561, CYP1B1, DAD1, DCAF7, DDX56, DENND1A, DFFA, DHCR7, DHX57, DLGAP4, DNAJC5, DNASE2, DNM1, DPH6, DST,
ECHS1, EDF1, EEF1A2, EEF1B2, EEF1D, EEF2, EIF4EBP2, EIF5B, ELAPOR1, ELOVL6, EMC4, ENO1, ENSA, EPB41L1, EPHA6, EPRS1, ERC2, ERH, ERN1, ERO1A, ERRFI1, ESRP1, FAM234A, FASN, FAU,
FDPS, FERMT2, FHIT, FLNA, FLOT2, FNDC3B, FOXA1, FOXP1, FTH1, FTSJ3, FUT8, FXYD3, GAB2, GALNT10, GALNT15, GAPDH, GCC2, GCN1, GDE1, GDF15, GDI2, GFOD2, GFUS, GLI3, GLO1,
GMDS, GNA14, GNAS, GNB2, GNPDA1, GNPNAT1, GOLGB1, GPD2, GPR137B, GPS1, GRINA, GSE1, GSTK1, H4C3, HDAC8, HDGFL3, HDLBP, HEATR6, HIBCH, HIP1, HIVEP3, HOMER2, HRNR, HS6ST3, HSP90AA1,
HSP90AB1, IER3, IGFBP5, IMMP2L, IMPDH2, INTS2, IQGAP1, IREB2, IRF2BPL, ITGA2, ITM2B, KCNMA1, KDELR1, KHSRP, KIAA0319L, KIAA1191, KIAA1549, KRT19, KRT81, KTN1, LARP1, LDAH, LDHA, LGALS3, LLGL2,
LMAN2, LNPEP, LOC112694756, LPP, LRP10, LY6E, MACC1, MACROD2, MACROH2A1, MAGED2, MAL2, MAN1A2, MAP7, MAPKAP1, MAPKAPK2, MAVS, MBOAT7, MCFD2, MECOM, MED13L, METRN, METTL16, MIA3, MIPOL1, MLEC,
MLPH, MNAT1, MRPL13, MRPS34, MSI2, MUC5B, MUSK, MVD, MYADM, MYO10, MYO1E, MYO5A, MZT2A, NAV1, NBEAL1, NCOR2, NDUFB7, NEK8, NHERF1, NLK, NLN, NME1, NMRAL1, NONO, NQO1,
NR6A1, NRAS, NUCB1, NUCB2, NUCKS1, ORAI2, OSBPL8, PAN3, PARK7, PATJ, PCYT1A, PDE8A, PDIA4, PEDS1, PEX14, PFN1, PHB2, PHF3, PHLDA2, PIGB, PITPNA, PKM, PKMYT1, PLCB1, PLCB4,
PLD3, PLEC, POLR1D, POMP, POTEF, PPIB, PPP1R15B, PPP3CA, PRELID1, PREX1, PRKAR2A, PRKCE, PRKCSH, PRPF40A, PRRC2C, PRSS8, PSMA5, PSMB7, PSMD1, PSMD2, PSME4, PTK2, PTPN1, PTPN21, PTPRA,
PTPRF, PXDN, PYGB, RAB1B, RACK1, RAD23A, RAD54L2, RALGAPA2, RAPGEF5, RASSF3, RC3H2, RHOC, RNASE3, RNASEK, RNF115, RNF169, RNF223, RPL11, RPL12, RPL13A, RPL14, RPL15, RPL18, RPL18A, RPL19,
RPL23, RPL23A, RPL27, RPL27A, RPL28, RPL29, RPL3, RPL30, RPL31, RPL32, RPL35, RPL35A, RPL36, RPL37, RPL37A, RPL38, RPL6, RPL7, RPL7A, RPL7L1, RPL8, RPLP0, RPLP1, RPLP2, RPS10,
RPS11, RPS12, RPS13, RPS14, RPS15, RPS16, RPS17, RPS18, RPS19, RPS2, RPS20, RPS21, RPS23, RPS25, RPS27, RPS27A, RPS29, RPS3, RPS4X, RPS5, RPS6, RPS7, RPS8, RPS9, RRP1B,
RSL1D1, RSL24D1, RYK, S100A11, S100A14, SAMD12, SARAF, SCD, SDF4, SDK1, SEC13, SEPTIN11, SEPTIN9, SERINC3, SERPINA3, SETX, SEZ6L2, SGCG, SGMS1, SHANK2, SLC12A2, SLC20A1, SLC25A13, SLC25A29, SLC25A5,
SLC31A1, SLC35E1, SLC39A6, SLC4A2, SLC6A4, SLC7A2, SMIM14, SMIM7, SMURF1, SMYD3, SND1, SNRPB, SNRPE, SNX14, SON, SPAG9, SPATA2L, SPDEF, SPINT2, SPTLC2, SPTSSB, SQLE, SRGAP1, SRGAP2, SRRM2,
SSR1, SSR3, SSR4, ST3GAL1, STARD10, STARD13, STC2, SUPT3H, SYNGR2, SYT10, SYTL2, TAOK3, TBC1D9B, TBCK, TBL1X, TFAP2C, TFF1, TFF3, THEM6, THOC2, THSD4, TIAM2, TM7SF2, TMBIM6, TMED10,
TMED3, TMEM120B, TMEM131, TMEM258, TMSB10, TNIK, TNPO2, TOB1, TPBG, TPI1, TPM4, TPT1, TRERF1, TTC3, TUBA1C, TUBB, TUBB4B, TUBGCP2, TUFM, TYK2, UBA1, UBE2E2, UBE2K, UBE2M, UBE2N,
UBE4A, UBL4A, UBR4, VAMP8, VAPB, VCP, VKORC1, VKORC1L1, VPS72, WIPF1, XBP1, XIAP, XRRA1, YARS1, YME1L1, YTHDF3, YWHAB, ZFAND3, ZFP64, ZKSCAN1, ZNF106, ZNF217, ZNF367, ZNF652, ZRANB1

Down-regulated or lower (499):
ABCA12, ABCA5, ACBD6, ADAMTS19, ADAR, ADCY9, ADGRG6, ADIPOR2, ADNP, AGO2, AHCTF1, AK1, AMZ1, ANAPC1, ANKS1B, ANXA2, AOPEP, APBB2, APPBP2, ARFGEF1, ARFGEF2, ARHGAP24, ARHGAP35, ARHGEF12, ARHGEF28,
ARID1A, ARID1B, ARID4B, ARTN, ASAP1, ASCC3, ASH1L, ATAD2, ATAD2B, ATF7IP2, ATL3, ATP1B3, ATP2B4, ATXN2, ATXN7, B4GALT1, BAG3, BAZ1B, BCAS3, BCL2L1, BIRC6, BMPR2, BPTF, BRAF, BRIP1,
BRWD1, CACNA1C, CACNG4, CADPS2, CALCR, CAMK2G, CAPZA2, CASZ1, CCDC170, CCDC88C, CCM2, CDH18, CDV3, CELF1, CELSR1, CENPF, CENPP, CEP78, CHD6, CHLSN, CLIC4, CMTM4, CNKSR3, CNOT10, CNOT8,
COA1, COG5, COL4A5, CPSF7, CREBBP, CREM, CRYBG1, CSE1L, CTCF, CTDSPL2, CTNNA3, CTNND2, CTTN, CUL1, CUL3, CYTH1, DAAM1, DCBLD2, DCDC2, DDAH1, DENND1B, DENND5B, DENR, DEPTOR, DIAPH1,
DIAPH2, DLC1, DLG1, DNAH14, DNAJB6, DNAJC7, DNM2, DNMBP, DOCK7, DOCK9, DPM1, DSPP, DTNA, DYNC1H1, EAPP, EIF2AK2, ELOF1, ELOVL2, EML4, EMP2, EPHA4, EPS15, ERBB4, ERBIN, ERMP1,
ESR1, ESYT2, EVL, EXOC4, FAM120B, FAM13B, FAM168B, FANCA, FANCC, FBXO21, FER, FHIP2A, FLNB, FNBP1, FNBP4, FOCAD, FOXK2, FOXN3, FREM2, FRYL, FZR1, G2E3, GAPVD1, GATA3, GATAD2B,
GDNF, GFRA1, GLCCI1, GMPS, GNA12, GPATCH8, GPC6, GPR137C, GPSM2, GRAMD1A, GRHL2, GTF2I, H1-10, H2AC6, H2AJ, H3-3B, HEATR1, HELZ2, HERC4, HID1, HMCN1, HNRNPC, HNRNPH1, HS6ST1, HSDL2,
HSPB1, IFI27, IFI6, IFITM3, IFT140, IGF1R, INPP4B, INTS7, INTS8, IRF3, ISG15, IST1, ITGB1, ITPK1, JAK1, JARID2, JUP, KANSL1, KAT6B, KATNBL1, KDM2A, KDM3B, KHDC1, KIAA1217, KIAA1671,
KIF11, KIF13A, KIF4A, KMT2C, KPNA2, KRT18, KRT8, KYNU, LAMA5, LARGE1, LCORL, LETMD1, LGALS12, LGALS3BP, LMNA, LPCAT1, LRIG1, LRP1B, LRRFIP2, LSM14A, LUC7L, LURAP1L, LYPD6B, MAGI3, MALRD1,
MAP4K3, MAPK8, MAPT, MAST4, MCCC2, MCM9, MDM2, MED13, MEGF9, METTL15, MGP, MICU2, MIDEAS, MIPEP, MKI67, MLLT10, MON2, MPZ, MRTFA, MTHFD1, MTM1, MYBL1, MYOF, NAA25, NAALADL2,
NASP, NBAS, NCAM2, NCKAP5, NCOA6, NEBL, NEK1, NF1, NFAT5, NFIB, NHSL1, NINL, NMD3, NPAS3, NRCAM, NRIP1, NSD1, NSD3, NSMCE2, NT5C2, NUP153, NUP205, NXNL2, OGA, PABPC1,
PACS1, PAFAH1B1, PARD3, PARD6B, PARP14, PARP9, PAXIP1, PBRM1, PBX3, PCED1B, PCM1, PCNT, PCNX4, PDS5B, PDXK, PERP, PHF14, PHF20, PHLPP2, PIAS1, PICALM, PIK3CB, PIP4K2A, PIP5K1A, PKIB,
PKP4, PLEKHA6, PLXDC2, PLXNA4, PMEPA1, PMPCA, PNISR, PNPT1, POGZ, POLR1A, PPM1D, PPM1E, PPM1L, PPP1R13B, PPP2R2D, PPP2R3A, PPP2R3C, PPP2R5C, PPP2R5E, PPP6R2, PPP6R3, PRC1, PRLR, PRMT2, PRRC2B,
PTBP2, PTEN, PTPN14, QKI, R3HDM1, R3HDM2, RAB1A, RAB22A, RAB31, RAB3IP, RAB6A, RAB7A, RABEP1, RABGAP1, RABGAP1L, RABL6, RAD9A, RAI1, RALGPS2, RANBP17, RANBP9, RBBP7, RBM23, RBM39, RBM4,
RCOR1, REV3L, RFWD3, RFX7, RGS6, RHOBTB3, RHPN2, RIGI, RNF213, RNF216, RNPS1, RPN2, RPRD1A, RPRD2, RREB1, RSRP1, RTF1, RUNX1, RUSC2, S100A10, SAP130, SATB2, SCAI, SCUBE2, SEMA3C,
SENP5, SENP6, SERINC5, SFXN2, SH3BP5, SHISA9, SIAH2, SIDT1, SIN3A, SINHCAF, SIPA1L3, SKA2, SKIL, SLC24A3, SLC25A2, SLC25A25, SLC38A1, SLC4A10, SLF2, SMARCC1, SMC4, SNX2, SORT1, SOS1, SPIDR,
SPNS1, SPOPL, SPTAN1, SPTBN1, SREBF2, SRPK2, SRRT, SRSF4, SSBP2, STAT1, STAU1, STK24, STRBP, STX17, STX6, STX8, STXBP3, SUCLG2, SULF2, SYNE2, SYT1, TANC2, TBC1D9, TBK1, TBL1XR1,
TCEA1, TCF7L2, TERF2IP, TGFB2, TJP1, TLE1, TM2D1, TMCC1, TMEM150C, TMEM164, TMEM64, TMLHE, TNPO3, TNRC6C, TOM1L2, TOP1, TOP2A, TOP6BL, TPD52L1, TPR, TRA2A, TRA2B, TRAPPC12, TRIM33, TRIM37,
TRIO, TRIP12, TRPM7, TSC22D1, TTC19, TUBD1, TYW1, UBA2, UBAP2, UBE2D2, UBE2E1, UBE3C, UBE4B, UBR2, UBR3, UBTD2, UBXN7, UEVLD, UGDH, UGGT2, ULK2, UNK, USP32, USP34, VAV2,
VMP1, VPS53, VTI1A, WASHC5, WDFY3, WDR33, WDR73, WDSUB1, WWC1, WWOX, XPO1, XPR1, YY1, ZC3H3, ZFC3H1, ZMYM2, ZMYND11, ZMYND8, ZNF280D, ZNF407, ZNF518A, ZNF638, ZNF654, ZNRF3
